Gene list: BRD-K49865102_PD-0325901_MDAMB231_3_h_0.12_um
Species: Homo sapiens
Database: Harmonizome dataset LINCS L1000 CMAP Signatures of Differentially Expressed Genes for Small Molecules
Set type: small molecule perturbation
Association: gene-small molecule associations by differential expression of gene following small molecule perturbation
Measurement: gene expression by L1000 assay

Increased expression (30):
- PIR (pirin)
- COL3A1 (collagen type III alpha 1 chain)
- HOPX (HOP homeobox)
- DHRS2 (dehydrogenase/reductase 2)
- BEX3 (brain expressed X-linked 3)
- ATF3 (activating transcription factor 3)
- BAMBI (BMP and activin membrane bound inhibitor)
- GLO1 (glyoxalase I)
- XIST (X inactive specific transcript)
- SPOCK2 (SPARC (osteonectin), cwcv and kazal like domains proteoglycan 2)
- EPAS1 (endothelial PAS domain protein 1)
- ITM2A (integral membrane protein 2A)
- SATB1 (SATB homeobox 1)
- CEMIP (cell migration inducing hyaluronidase 1)
- IGFBP5 (insulin like growth factor binding protein 5)
- ST3GAL5 (ST3 beta-galactoside alpha-2,3-sialyltransferase 5)
- HLA-DQB1 (major histocompatibility complex, class II, DQ beta 1)
- H1-2 (H1.2 linker histone, cluster member)
- SLC1A4 (solute carrier family 1 member 4)
- ME1 (malic enzyme 1)
- ZFPM2 (zinc finger protein, FOG family member 2)
- EFEMP1 (EGF-like fibulin extracellular matrix protein 1)
- PRAME (PRAME nuclear receptor transcriptional regulator)
- CPE (carboxypeptidase E)
- PLCB4 (phospholipase C beta 4)
- RARRES1 (retinoic acid receptor responder 1)
- ABCC5 (ATP binding cassette subfamily C member 5)
- ADA (adenosine deaminase)
- ID3 (inhibitor of DNA binding 3)
- SLPI (secretory leukocyte peptidase inhibitor)

Decreased expression (66):
- 1060P11.3
- ADRB2 (adrenoceptor beta 2)
- APOD (apolipoprotein D)
- ATP2B1 (ATPase plasma membrane Ca2+ transporting 1)
- BIRC2 (baculoviral IAP repeat containing 2)
- CAST (calpastatin)
- CHMP4A (charged multivesicular body protein 4A)
- CHN1 (chimerin 1)
- CRISP3 (cysteine rich secretory protein 3)
- DDX3Y (DEAD-box helicase 3 Y-linked)
- DUSP4 (dual specificity phosphatase 4)
- DUSP6 (dual specificity phosphatase 6)
- EFNB2 (ephrin B2)
- EGR3 (early growth response 3)
- ELK3 (ETS transcription factor ELK3)
- ENC1 (ectodermal-neural cortex 1)
- EPCAM (epithelial cell adhesion molecule)
- ETV1 (ETS variant transcription factor 1)
- FN1 (fibronectin 1)
- FOSL1 (FOS like 1, AP-1 transcription factor subunit)
- GABRP (gamma-aminobutyric acid type A receptor subunit pi)
- GAL (galanin and GMAP prepropeptide)
- HBEGF (heparin binding EGF like growth factor)
- HMGA2 (high mobility group AT-hook 2)
- IER3 (immediate early response 3)
- IER5 (immediate early response 5)
- KLF10 (KLF transcription factor 10)
- LGALS3BP (galectin 3 binding protein)
- MAFF (MAF bZIP transcription factor F)
- MAP7 (microtubule associated protein 7)
- MARCKS (myristoylated alanine rich protein kinase C substrate)
- MBP (myelin basic protein)
- MYC (MYC proto-oncogene, bHLH transcription factor)
- NKX3-1 (NK3 homeobox 1)
- NOTCH2 (notch receptor 2)
- NPY (neuropeptide Y)
- NRGN (neurogranin)
- OSBPL10 (oxysterol binding protein like 10)
- PAN2 (poly(A) specific ribonuclease subunit PAN2)
- PARP8 (poly(ADP-ribose) polymerase family member 8)
- PHLDA1 (pleckstrin homology like domain family A member 1)
- PHLDA2 (pleckstrin homology like domain family A member 2)
- PLAT (plasminogen activator, tissue type)
- PLAU (plasminogen activator, urokinase)
- PMAIP1 (phorbol-12-myristate-13-acetate-induced protein 1)
- PROM1 (prominin 1)
- RPS4Y1 (ribosomal protein S4 Y-linked 1)
- SCG5 (secretogranin V)
- SCGB1D2 (secretoglobin family 1D member 2)
- SCGB2A2 (secretoglobin family 2A member 2)
- SFRP1 (secreted frizzled related protein 1)
- SHTN1 (shootin 1)
- SNAP25 (synaptosome associated protein 25)
- SOSTDC1 (sclerostin domain containing 1)
- SOX9 (SRY-box transcription factor 9)
- SPP1 (secreted phosphoprotein 1)
- SPRY2 (sprouty RTK signaling antagonist 2)
- SPRY4 (sprouty RTK signaling antagonist 4)
- SRD5A1 (steroid 5 alpha-reductase 1)
- STC1 (stanniocalcin 1)
- STX1A (syntaxin 1A)
- TACSTD2 (tumor associated calcium signal transducer 2)
- TENT5A (terminal nucleotidyltransferase 5A)
- THBS1 (thrombospondin 1)
- TMEM47 (transmembrane protein 47)
- VCAN (versican)
